Organism: Homo sapiens
Source: Harmonizome dataset LINCS L1000 CMAP CRISPR Knockout Consensus Signatures
Set type: gene perturbation
Association: gene-gene associations by differential expression of gene A following perturbation of gene B
Measurement: gene expression by L1000 assay

Increased expression (250):
LTF, BBOX1, SIRT3, TACSTD2, ANXA3, CHI3L1, SNCA, EMX2, HTRA1, S100A8, ZDHHC6, CLDN10, XIC, MS4A3, PRG2, TIMM22, KRT23, SRGN, HBD, TAL1, DEFA4, CEACAM8, VCAM1, LCN2, PPM1H,
PDP1, GMPR, WT1, KLK10, MPO, DNMT3A, PSTPIP2, RGCC, IDH2, SLC15A2, KLK6, AZU1, MGAM, ELANE, MMP8, PITX3, S100A9, SCGB2A1, DHCR24, EREG, PAK1, KLK7, NPY, SOX9, PDGFC,
CDH3, RPS6KA2, GCA, TGFBR2, CD69, MFAP3L, MICAL2, PPBP, TFEC, TARP, SORL1, PDZK1IP1, PDE4B, GRB7, ANO10, FOLR1, CAMP, CA2, NFE2, PADI2, ARMCX1, SLC22A4, KLK8, PPP1R16B, BPI,
ADGRL2, VTCN1, GATM, ARHGEF12, MAP7, SLC17A3, CST7, SELL, FJX1, NPR3, HAL, ASRGL1, FRMD4B, FAR2, MUC16, CRISP3, LRP2, ERG, ARMCX2, IDI1, PRTN3, DDAH1, RALB, BSPRY, PRKCH,
NFKBIE, ARG1, B3GNT2, PTHLH, PADI4, ARID4A, MMP9, DEPTOR, MAOB, CEACAM1, AQP4, DNAJB1, SUPV3L1, CLC, HOMER3, LAMP3, CAPG, FLRT3, KIF5C, NRGN, MCTP1, CX3CL1, CTSG, DIRAS3, ARHGDIB,
GALNT3, SLCO4C1, RNASE2, GABRP, JADE3, DUSP2, GRAMD1C, ZBED2, TSPYL5, C1orf115, RCAN1, S100A12, KCTD12, PPP1R15A, AHSP, CCDC6, SLC5A6, PXDN, BCAT2, RNASE3, ENPP4, CLDN8, MEF2A, CD59, ST6GALNAC5,
POMZP3, SMS, PCTP, ANPEP, TNIK, CDK14, CD9, MSMO1, MBOAT2, DACH1, PNPLA4, IRX5, BMX, C1orf54, AK5, CRABP2, SMC1A, PON2, B4GALT5, H1-0, MYB, SHB, ADGRA3, PEA15, MMRN1,
CELSR1, NEBL, SLC4A1, P3H2, MYBPC1, MIPEP, GUCY1B1, PHACTR1, ALDH8A1, GPR88, VNN1, PRKCQ, TREM1, SLC17A1, CNN3, GLOD4, DAB2, DNAJC9, BCL11A, TNFSF10, URB1, TRPS1, MYL1, DCUN1D4, STC2,
COL4A3, FOXK2, SOSTDC1, SLC2A5, COX7A2L, HAUS4, MSLN, GPC5, CHIT1, PLGRKT, PPP3CB, IL2RG, LUZP1, LTBP1, DHCR7, NDC1, IFITM2, IFNAR1, ACSM3, EPB42, RIC8A, CPA3, NR2E1, IL17RB, CORO2B,
DEPP1, ALOX5AP, GALNT1, H2AC6, BPGM, DOK5, SLC27A2, GALNT6, SLC5A1, ANXA1, ACE2, PLEK, TEX2, CYBRD1, FBXO11, ALAS2, NNMT, SERPINH1, TSPAN5, HACD1, CPD, FBXL2, TTC27, CDH13, PCLO

Decreased expression (249):
SPINK1, USP7, AKR1B10, CD99, AKR1C2, ADH1B, FABP4, SERPINF1, RPS4Y1, POLG2, AKR1C1, MYH11, ACTG2, PLA2G2A, TFPI, CFD, GPX2, GPX3, MAGEA3, C1R, COL14A1, COL6A2, GREM1, FRZB, SDC2,
FBLN1, SCD5, CFH, TFF3, AKR1C3, CTSK, PTCH1, JCHAIN, MFAP4, AEBP1, TENT5A, C1S, KDM5D, TGFBI, LGALS3BP, REG1A, COQ8A, COL15A1, PDGFRA, MAGEA12, CASP10, IL6, ID1, PDGFRL, EIF5A,
MX2, LEF1, STC1, GEM, TFF1, PMP22, EIF1AY, SPP1, APOD, LAMB1, TSPAN8, CHRDL1, SFRP1, TOX3, FBLN2, POU2AF1, SYNGR3, ABHD3, CRISPLD2, ASPN, FCGBP, MGP, CHP1, MMP1, AOC3,
MXRA8, SERINC5, LRRFIP1, C3, PSCA, KLF5, FOXF1, PTP4A3, COLEC12, PALLD, OPHN1, AMDHD2, DSTN, BEX1, ID2, TGFBR3, PLPP1, IGFBP5, ITM2C, NPY1R, IRS2, RGS5, GOLGA8A, HSPB8, EEF1A2,
SCUBE2, NLGN4X, LAMA4, DSP, COL6A1, PLIN1, ADIPOQ, ROBO1, FMOD, AGR2, RAMP1, RARRES2, A2M, ACKR3, ANGPTL2, FOXF2, FGL2, BRD2, CEACAM5, NR0B1, LAMA2, NDN, CNN1, MMP11, HK2,
FAM13A, TWIST1, MXRA5, PCOLCE, S100A4, NUTF2, CYBA, JAM3, TXN, CST1, AKAP12, SLC20A1, CD14, HOXC6, MAOA, GCH1, CHGB, MAGEA1, CTSE, CLEC2B, PCSK5, ITIH5, GPRC5A, PLN, ADGRG2,
CALCA, G0S2, CEBPA, DCN, F13A1, KANK2, TMT1A, ALDH3A1, PSAP, SLIT2, IGHMBP2, FGB, NELL2, COL5A2, SNRPF, MLLT11, UCP2, ID3, GALNT2, CST3, ITPR3, CASP2, FBLN5, MAFB, TMEM70,
CARHSP1, NID1, IRS1, TSPAN13, TBCA, TM9SF3, RETREG1, GNAS, L1CAM, ZDHHC11, CEL, GSTT1, CAV1, NME3, SERINC1, PTGIS, SYNM, SORD, CES3, SPARC, SULT1A1, RELN, PPARG, TIMP3, FKBP11,
LGALS4, ALDH2, EMP2, IGF1, RNF34, IL7R, CD163, UCHL1, OSR2, HLA-DPA1, RGS16, SVEP1, DMBT1, COL4A2, BTG1, MZB1, TMEM176B, COL7A1, FKBP2, CYP26B1, CCL13, CPS1, BCHE, SPON2, DDR2,
COL16A1, DHRS2, MAB21L2, INA, TMEM255A, HIRA, GOLGA8H, TCTN2, BAG2, LITAF, KYNU, SIDT2, GPC3, THBS4, KRT18, EIF2B1, LPAR6, HSPB1, FN1, CCNB1, TXNIP, EPB41L3, DES, TNFAIP8

Gene list: SPG7
spastic paraplegia 7 (pure and complicated autosomal recessive). This gene encodes a mitochondrial metalloprotease protein that is a member of the AAA family. Members of this protein family share an ATPase domain and have roles in diverse cellular processes including membrane trafficking, intracellular motility, organelle biogenesis, protein folding, and proteolysis. Mutations in this gene cause autosomal recessive spastic paraplegia 7. Two transcript variants encoding distinct isoforms have been identified. [provided by RefSeq, Mar 2014] (NCBI Entrez Gene Database, 6687)
Link: https://ncbi.nlm.nih.gov/gene/6687
